Set: BRD-K25737009_-666_SNGM_6.0_h_40.0_um
Species: Homo sapiens
Database: Harmonizome dataset LINCS L1000 CMAP Signatures of Differentially Expressed Genes for Small Molecules
Set type: small molecule perturbation
Association: gene-small molecule associations by differential expression of gene following small molecule perturbation
Measurement: gene expression by L1000 assay

Increased expression (63):
- 1060P11.3
- AKAP12 (A-kinase anchoring protein 12)
- ALDOB (aldolase, fructose-bisphosphate B)
- ANPEP (alanyl aminopeptidase, membrane)
- ATF3 (activating transcription factor 3)
- BEX4 (brain expressed X-linked 4)
- CD24 (CD24 molecule)
- CHIC2 (cysteine rich hydrophobic domain 2)
- CLDN7 (claudin 7)
- CLIC3 (CLIC family member 3)
- CNN3 (calponin 3)
- CRISP3 (cysteine rich secretory protein 3)
- CTBP2 (C-terminal binding protein 2)
- DUSP1 (dual specificity phosphatase 1)
- EFEMP1 (EGF-like fibulin extracellular matrix protein 1)
- EIF5A (eukaryotic translation initiation factor 5A)
- EMP1 (epithelial membrane protein 1)
- FCN1 (ficolin 1)
- FOLR1 (folate receptor alpha)
- GABPB1 (GA binding protein transcription factor subunit beta 1)
- GADD45A (growth arrest and DNA damage inducible alpha)
- GADD45B (growth arrest and DNA damage inducible beta)
- H1-0 (H1.0 linker histone)
- H1-10 (H1.10 linker histone)
- HLA-DQA1 (major histocompatibility complex, class II, DQ alpha 1)
- HMOX1 (heme oxygenase 1)
- HOMER3 (homer scaffold protein 3)
- HSPA6 (heat shock protein family A (Hsp70) member 6)
- ID1 (inhibitor of DNA binding 1)
- IFRD1 (interferon related developmental regulator 1)
- IGFBP5 (insulin like growth factor binding protein 5)
- JUN (Jun proto-oncogene, AP-1 transcription factor subunit)
- JUNB (JunB proto-oncogene, AP-1 transcription factor subunit)
- KLF6 (KLF transcription factor 6)
- KRT13 (keratin 13)
- KRT19 (keratin 19)
- KRT4 (keratin 4)
- LCN2 (lipocalin 2)
- MAGEA1 (MAGE family member A1)
- MAGEA12 (MAGE family member A12)
- MAGEA3 (MAGE family member A3)
- MAGEA4 (MAGE family member A4)
- MAGEA5P (MAGE family member A5, pseudogene)
- MAGEA6 (MAGE family member A6)
- MAGEB2 (MAGE family member B2)
- MXI1 (MAX interactor 1, dimerization protein)
- MYBL1 (MYB proto-oncogene like 1)
- NCAM1 (neural cell adhesion molecule 1)
- NEAT1 (nuclear paraspeckle assembly transcript 1)
- PHLDA1 (pleckstrin homology like domain family A member 1)
- PMAIP1 (phorbol-12-myristate-13-acetate-induced protein 1)
- PPP1R15A (protein phosphatase 1 regulatory subunit 15A)
- RAD23B (RAD23 nucleotide excision repair protein B)
- RRS1 (regulator of ribosome synthesis 1)
- S100A12 (S100 calcium binding protein A12)
- S100P (S100 calcium binding protein P)
- SERPINB2 (serpin family B member 2)
- SFRP1 (secreted frizzled related protein 1)
- TAF15 (TATA-box binding protein associated factor 15)
- TP53BP2 (tumor protein p53 binding protein 2)
- UPP1 (uridine phosphorylase 1)
- WSB1 (WD repeat and SOCS box containing 1)
- XIST (X inactive specific transcript)

Decreased expression (89):
- TMEM47 (transmembrane protein 47)
- CNDP2 (carnosine dipeptidase 2)
- PDHX (pyruvate dehydrogenase complex component X)
- RRP1B (ribosomal RNA processing 1B)
- CALD1 (caldesmon 1)
- VWA5A (von Willebrand factor A domain containing 5A)
- SCGB2A1 (secretoglobin family 2A member 1)
- SCGB2A2 (secretoglobin family 2A member 2)
- LGALS3BP (galectin 3 binding protein)
- HNMT (histamine N-methyltransferase)
- TSPAN3 (tetraspanin 3)
- GALNT6 (polypeptide N-acetylgalactosaminyltransferase 6)
- GPRC5B (G protein-coupled receptor class C group 5 member B)
- TBC1D16 (TBC1 domain family member 16)
- TXNDC9 (thioredoxin domain containing 9)
- RBM47 (RNA binding motif protein 47)
- CD59 (CD59 molecule (CD59 blood group))
- TOP2A (DNA topoisomerase II alpha)
- NUP62 (nucleoporin 62)
- DPYSL2 (dihydropyrimidinase like 2)
- BIRC5 (baculoviral IAP repeat containing 5)
- DUSP6 (dual specificity phosphatase 6)
- CYB5A (cytochrome b5 type A)
- TLCD3A (TLC domain containing 3A)
- FCGRT (Fc gamma receptor and transporter)
- HOXA5 (homeobox A5)
- MMP10 (matrix metallopeptidase 10)
- CCND1 (cyclin D1)
- EIF5B (eukaryotic translation initiation factor 5B)
- RNASET2 (ribonuclease T2)
- STK26 (serine/threonine kinase 26)
- SERPINF1 (serpin family F member 1)
- RAB4A (RAB4A, member RAS oncogene family)
- STARD7 (StAR related lipid transfer domain containing 7)
- RPS11 (ribosomal protein S11)
- SPON1 (spondin 1)
- SPRY2 (sprouty RTK signaling antagonist 2)
- MET (MET proto-oncogene, receptor tyrosine kinase)
- PRPS2 (phosphoribosyl pyrophosphate synthetase 2)
- CD99 (CD99 molecule (Xg blood group))
- CCND2 (cyclin D2)
- CCNF (cyclin F)
- PDGFA (platelet derived growth factor subunit A)
- CTNNAL1 (catenin alpha like 1)
- GPX3 (glutathione peroxidase 3)
- SESN1 (sestrin 1)
- SELENOP (selenoprotein P)
- IDO1 (indoleamine 2,3-dioxygenase 1)
- KCTD12 (potassium channel tetramerization domain containing 12)
- CDK1 (cyclin dependent kinase 1)
- HMGA2 (high mobility group AT-hook 2)
- SKP2 (S-phase kinase associated protein 2)
- PAK6 (p21 (RAC1) activated kinase 6)
- SPRY1 (sprouty RTK signaling antagonist 1)
- HOXD1 (homeobox D1)
- FABP7 (fatty acid binding protein 7)
- APOC1 (apolipoprotein C1)
- CA12 (carbonic anhydrase 12)
- AHR (aryl hydrocarbon receptor)
- MAGED1 (MAGE family member D1)
- SLC39A8 (solute carrier family 39 member 8)
- RGS1 (regulator of G protein signaling 1)
- BNIP3 (BCL2 interacting protein 3)
- ARL6IP5 (ARF like GTPase 6 interacting protein 5)
- GLUL (glutamate-ammonia ligase)
- CCNG1 (cyclin G1)
- LYPD1 (LY6/PLAUR domain containing 1)
- GPC4 (glypican 4)
- DAPK1 (death associated protein kinase 1)
- B3GNT1
- ALDH1A1 (aldehyde dehydrogenase 1 family member A1)
- ANXA4 (annexin A4)
- MMP1 (matrix metallopeptidase 1)
- CDH11 (cadherin 11)
- TBC1D9 (TBC1 domain family member 9)
- CXCR4 (C-X-C motif chemokine receptor 4)
- LAMC1 (laminin subunit gamma 1)
- SLPI (secretory leukocyte peptidase inhibitor)
- RARRES2 (retinoic acid receptor responder 2)
- ATP6V0E1 (ATPase H+ transporting V0 subunit e1)
- SLC2A1 (solute carrier family 2 member 1)
- RGL1 (ral guanine nucleotide dissociation stimulator like 1)
- TMEM45A (transmembrane protein 45A)
- DDX3Y (DEAD-box helicase 3 Y-linked)
- FEZ1 (fasciculation and elongation protein zeta 1)
- TSPAN12 (tetraspanin 12)
- CX3CR1 (C-X3-C motif chemokine receptor 1)
- AGPAT5 (1-acylglycerol-3-phosphate O-acyltransferase 5)
- RCN1 (reticulocalbin 1)
